Gene set: SM-21
Species: Homo sapiens
Database: Enrichr library LINCS L1000 Chem Pert Consensus Sigs
Set type: genes differentially expressed after treatment with a drug or compound
Resource: https://maayanlab.cloud/sigcom-lincs/#/Download

Up-regulated or higher (249):
ABLIM1, ACAT2, ACTG2, ADRB2, AHCYL1, AKAP12, ALDH1A1, ALDH1A3, ALDH7A1, ANK2, ANK3, ANXA1, AP2B1, APOD, ARHGAP15, ARL6IP1, ASPH, ATP1A2, AURKB, BATF3, BHLHE41, BIK, BPHL, BTG2, C2CD2,
C2CD5, CBX7, CCL19, CCL8, CCNO, CCT2, CD83, CDC20, CDKN1C, CDV3, CFB, CH25H, CHD7, CHN1, CILP, CKB, CLU, COL4A5, CPE, CPM, CRABP1, CTDSPL, CXCL13, CXCL9, CYCS,
DAXX, DAZAP2, DDAH1, DENND2D, DEPTOR, DHCR24, DLK1, DOCK9, DPYSL2, DRC9, DST, DYRK2, EEF1D, EGR3, ELOVL5, EML4, ENPP2, ERAP2, EZR, F3, FASN, FCGBP, FNBP1, FOLR1, FOS,
FOSB, FOSL2, FOXN3, FTO, GNA11, GOLM1, GPD1L, GPM6B, GPRC5B, GRB7, GREB1, HIRA, HMGCS1, HNRNPA3, HNRNPF, HPRT1, IDO1, IGF2BP3, IKZF5, IL1R1, IL2RG, IL6ST, IQCK, IRF1, IRS2,
IRX5, ITGB6, ITPR1, KCNJ2, KIF13B, KIF5C, LAMP3, LCMT1, LDLR, LDLRAP1, LSM6, LYN, MAN1C1, MAOB, MAP4K4, MARCKS, METRN, MFAP4, MKNK2, MLPH, MSMB, MSMO1, MT1E, MTUS1, MUC16,
MUC4, MYH10, MYO1B, MYRF, NCAPD2, NCK1, NCOA1, NEFH, NFIB, NLRP2, NMU, NOAZFP, NOLC1, NR1H2, NR4A1, OAT, OXA1L, PAIP2B, PAQR6, PAX5, PDE4B, PDLIM1, PDLIM3, PEA15, PEG10,
PKP2, PLAAT3, PLAAT4, PLAC8, PLP1, PNMA8A, PON2, POU2AF1, PRKAR2B, PRPF4, PRSS8, PSMD5, PSRC1, PTGDS, PTGES3, PTK2, PTP4A1, PTP4A2, PUDP, RAD23B, RASGRP3, RBPMS, REEP1, REG3A, RELN,
RESF1, RIOX2, RNF4, RNPS1, RPIA, RRAD, RRAGD, RRP12, S100B, SCGB1A1, SCNN1A, SCUBE2, SERPINA1, SFRP1, SGCB, SGCE, SHC1, SINHCAF, SLC39A4, SLC4A4, SLC7A8, SMS, SNX7, SOD2, SPARCL1,
SPATS2L, SPRED2, SRPX, SRSF7, SSBP2, ST3GAL5, ST6GAL1, STAR, STK17A, STK39, STOM, STXBP1, STXBP2, STXBP6, SUV39H1, SYNM, TBC1D31, TENM3, TGFBR2, TIAM1, TIMM22, TMC5, TMT1A, TNFSF10, TNIK,
TOMM20, TOX, TPD52, TRAM1, TRANK1, TSPAN8, TTN, TUBB2A, TWIST1, UBE3B, UGP2, UNC13B, USP11, UTRN, VAPB, WFS1, WWC1, YWHAB, YWHAH, ZBTB18, ZFHX4, ZFP36L2, ZNF331, ZNF395

Down-regulated or lower (246):
UGT2B28, RND3, YIF1A, ZNF185, PDLIM5, NCF2, AKR1C2, NOTCH3, RIT1, HEBP2, KCTD5, GLA, GCLC, HP, TRIM8, COL5A1, NR0B1, ANPEP, TMEM45A, HOPX, ABHD6, SPON2, TRPS1, S100A12, GLCE,
KLF10, GCLM, HBB, PPFIA1, AHSP, VCAM1, ADIPOR1, MAGEA4, CSF2RB, QPCT, EPB42, ASPN, PERP, ADM, HPR, SNCA, SLC25A37, CEMIP2, NELL2, EXT1, XYLT1, IARS2, SPOCK1, RASIP1, RDH11,
S100A11, SLC4A1, WNT5A, ACSL4, ZMIZ1, LEF1, FADS2, CDCA4, PSMF1, SLC1A1, GBE1, ZMPSTE24, BCL2A1, ITGAE, LBP, FZD1, GSTO1, VNN1, KDM5D, TALDO1, KCNE4, CXCL14, SLC38A4, COMT, AKR1B10,
IFI27, PRDX2, COXFA4L2, CYP4F3, OAS1, CD58, ZW10, APMAP, BPGM, RNASE2, AOPEP, CDC42EP3, CD9, SORBS2, PPIC, SQOR, PRAME, TYMS, DKK2, RELB, AKR1C3, CPT1A, TNFAIP2, BEX3, CTSA,
ARNT2, PPBP, ATP6V1D, PCLAF, MXRA5, KLHL9, DAAM1, TLR4, CXADR, NOTCH2, ADGRG2, MEST, UGT2B4, HBD, CAMSAP2, KRT17, KMO, SLC33A1, CSTA, PHLDA1, NPTN, BHMT, PIGB, TMEM176B, EMP1,
TRIM29, KRT19, CD300A, COMMD8, SLC7A11, KRT5, CALML3, EHD3, ITGBL1, CYBA, ARHGDIB, CLEC11A, MYL12B, UGDH, INHBA, PHYH, AKR1C1, REXO2, RAB13, SALL1, KRT13, HACL2, SDC2, CYP3A5, PCNA,
KRT15, SEMA5A, KRT16, DUSP6, CCN2, MYO6, BGN, VCAN, ESR1, CLEC2B, EMX2, SLC38A2, TLK2, PKM, SLC47A1, FGR, FOXG1, TGFB1, S100P, KYNU, TMEM100, CEMIP, S100A8, CRABP2, TBX2,
PKP1, DHRS7, ACSL1, HPGD, DLC1, PLA2G4A, F5, ENPP4, TNFRSF11B, SH3BGRL3, TPD52L1, BLVRB, PHACTR2, TOX3, THBS2, SUSD4, PGAM1, STEAP1, ACKR3, CDO1, TIMP3, DKK4, JAG1, BHMT2, NMB,
IL1RN, PDGFC, TYROBP, PLCB1, LXN, PGD, FGF9, ALAS2, F12, GPX2, NUSAP1, TCTA, EIF1AY, PXDN, SCAND1, ALCAM, CXCL8, RETREG1, S100A9, KRT23, DCN, PLPPR1, IGFBP4, HOXC6, CYB5R2,
TIPARP, ZWINT, NDN, CYP1B1, LAT2, NPTX2, CTSO, NOTCH1, SPP1, CD52, CD36, RGL2, ARG2, NFATC3, SH3BP4, MMP7, MED13, RAB5IF, CCN1, MCTP1, IFITM3
